Organism: Homo sapiens
Source: Harmonizome dataset LINCS L1000 CMAP Signatures of Differentially Expressed Genes for Small Molecules
Set type: small molecule perturbation
Association: gene-small molecule associations by differential expression of gene following small molecule perturbation
Measurement: gene expression by L1000 assay

Increased expression (42):
- DNAJB6 (DnaJ heat shock protein family (Hsp40) member B6)
- CTSZ (cathepsin Z)
- H2BC8 (H2B clustered histone 8)
- FZD5 (frizzled class receptor 5)
- PTPN13 (protein tyrosine phosphatase non-receptor type 13)
- PLPP3 (phospholipid phosphatase 3)
- DCN (decorin)
- SEL1L3 (SEL1L family member 3)
- CCDC28A (coiled-coil domain containing 28A)
- 1060P11.3
- GATA3 (GATA binding protein 3)
- MAP7 (microtubule associated protein 7)
- IFITM1 (interferon induced transmembrane protein 1)
- TNFAIP6 (TNF alpha induced protein 6)
- CDK19 (cyclin dependent kinase 19)
- CEMIP (cell migration inducing hyaluronidase 1)
- SLC1A1 (solute carrier family 1 member 1)
- GNG11 (G protein subunit gamma 11)
- FHL1 (four and a half LIM domains 1)
- TMEM140 (transmembrane protein 140)
- MTSS1 (MTSS I-BAR domain containing 1)
- DIPK1A (divergent protein kinase domain 1A)
- MAN1A1 (mannosidase alpha class 1A member 1)
- MXI1 (MAX interactor 1, dimerization protein)
- CD52 (CD52 molecule)
- MZB1 (marginal zone B and B1 cell specific protein)
- HMOX1 (heme oxygenase 1)
- HBP1 (HMG-box transcription factor 1)
- BPHL (biphenyl hydrolase like)
- HEBP2 (heme binding protein 2)
- LAMA4 (laminin subunit alpha 4)
- CA12 (carbonic anhydrase 12)
- LXN (latexin)
- SULF1 (sulfatase 1)
- STAT1 (signal transducer and activator of transcription 1)
- RNF5 (ring finger protein 5)
- HSPA2 (heat shock protein family A (Hsp70) member 2)
- IGFBP6 (insulin like growth factor binding protein 6)
- PTGIS (prostaglandin I2 synthase)
- ISOC1 (isochorismatase domain containing 1)
- COL3A1 (collagen type III alpha 1 chain)
- TNFSF10 (TNF superfamily member 10)

Decreased expression (32):
- ALCAM (activated leukocyte cell adhesion molecule)
- ANXA3 (annexin A3)
- EEF1A2 (eukaryotic translation elongation factor 1 alpha 2)
- LGALS3BP (galectin 3 binding protein)
- CCL20 (C-C motif chemokine ligand 20)
- C3 (complement C3)
- PHLDA1 (pleckstrin homology like domain family A member 1)
- CDC42 (cell division cycle 42)
- LAPTM4B (lysosomal protein transmembrane 4 beta)
- CDC45 (cell division cycle 45)
- SCML1 (Scm polycomb group protein like 1)
- DKK1 (dickkopf Wnt signaling pathway inhibitor 1)
- C7 (complement C7)
- NFKBIA (NFKB inhibitor alpha)
- HSPB8 (heat shock protein family B (small) member 8)
- KRT7 (keratin 7)
- PODXL (podocalyxin like)
- MGP (matrix Gla protein)
- MATN2 (matrilin 2)
- MSLN (mesothelin)
- CCND1 (cyclin D1)
- CCL2 (C-C motif chemokine ligand 2)
- CAPN2 (calpain 2)
- G0S2 (G0/G1 switch 2)
- EDN1 (endothelin 1)
- RRS1 (regulator of ribosome synthesis 1)
- TFRC (transferrin receptor)
- NCAM1 (neural cell adhesion molecule 1)
- GEM (GTP binding protein overexpressed in skeletal muscle)
- EGR3 (early growth response 3)
- TSPAN8 (tetraspanin 8)
- ACTN1 (actinin alpha 1)

Gene set: BRD-K62300190_-666_HA1E_6.0_h_10.0_um
